Gene list: Lumateperone (tosylate)_SW 1088
Species: Homo sapiens
Database: Harmonizome dataset Tahoe Therapeutics Tahoe 100M Perturbation Atlas
Description: Lumateperone (tosylate) perturbation in SW 1088 cell line (Tahoe Therapeutics)
Set type: drug perturbation
Association: gene-drug perturbation associations by differential expression of gene following drug perturbation
Measurement: gene expression by RNA-seq

Increased expression (100):
- PRELID2 (PRELI domain containing 2)
- NAV1 (neuron navigator 1)
- VCL (vinculin)
- NRXN3 (neurexin 3)
- COL7A1 (collagen type VII alpha 1 chain)
- DCBLD2 (discoidin, CUB and LCCL domain containing 2)
- KYNU (kynureninase)
- INTS6 (integrator complex subunit 6)
- POTEF (POTE ankyrin domain family member F)
- MYH9 (myosin heavy chain 9)
- TGFBI (transforming growth factor beta induced)
- FNIP1 (folliculin interacting protein 1)
- FTH1 (ferritin heavy chain 1)
- MBNL1 (muscleblind like splicing regulator 1)
- BNIP3L (BCL2 interacting protein 3 like)
- GLS2 (glutaminase 2)
- ATXN1 (ataxin 1)
- WWTR1 (WW domain containing transcription regulator 1)
- PRICKLE2 (prickle planar cell polarity protein 2)
- PTPN12 (protein tyrosine phosphatase non-receptor type 12)
- PTPN14 (protein tyrosine phosphatase non-receptor type 14)
- HSP90AA1 (heat shock protein 90 alpha family class A member 1)
- VEGFC (vascular endothelial growth factor C)
- MACF1 (microtubule actin crosslinking factor 1)
- RBFOX2 (RNA binding fox-1 homolog 2)
- SLC39A14 (solute carrier family 39 member 14)
- SLC4A7 (solute carrier family 4 member 7)
- EPS8 (EGFR pathway substrate 8, signaling adaptor)
- HNRNPA2B1 (heterogeneous nuclear ribonucleoprotein A2/B1)
- SEC24A (SEC24 homolog A, COPII component)
- CAMTA1 (calmodulin binding transcription activator 1)
- ZSWIM6 (zinc finger SWIM-type containing 6)
- SPTAN1 (spectrin alpha, non-erythrocytic 1)
- F3 (coagulation factor III, tissue factor)
- TNRC6B (trinucleotide repeat containing adaptor 6B)
- TRIP12 (thyroid hormone receptor interactor 12)
- GBE1 (1,4-alpha-glucan branching enzyme 1)
- MSN (moesin)
- NCOR2 (nuclear receptor corepressor 2)
- DUSP10 (dual specificity phosphatase 10)
- ALK (ALK receptor tyrosine kinase)
- ITGA2 (integrin subunit alpha 2)
- PAFAH1B1 (platelet activating factor acetylhydrolase 1b regulatory subunit 1)
- ANO6 (anoctamin 6)
- HNRNPC (heterogeneous nuclear ribonucleoprotein C)
- ATG10 (autophagy related 10)
- RUNX1 (RUNX family transcription factor 1)
- DPYD (dihydropyrimidine dehydrogenase)
- NECTIN3 (nectin cell adhesion molecule 3)
- GFPT2 (glutamine--fructose-6-phosphate transaminase 2)
- NPTN (neuroplastin)
- HMGA2 (high mobility group AT-hook 2)
- NFE2L1 (NFE2 like bZIP transcription factor 1)
- MTERF1 (mitochondrial transcription termination factor 1)
- CBX5 (chromobox 5)
- VPS72 (vacuolar protein sorting 72 homolog)
- KRIT1 (KRIT1 ankyrin repeat containing)
- XRCC5 (X-ray repair cross complementing 5)
- RCOR1 (REST corepressor 1)
- ASPH (aspartate beta-hydroxylase)
- FBXW7 (F-box and WD repeat domain containing 7)
- IGF2BP3 (insulin like growth factor 2 mRNA binding protein 3)
- PPP3CA (protein phosphatase 3 catalytic subunit alpha)
- GLIS3 (GLIS family zinc finger 3)
- DCLK2 (doublecortin like kinase 2)
- COL5A1 (collagen type V alpha 1 chain)
- SETBP1 (SET binding protein 1)
- TBC1D22A (TBC1 domain family member 22A)
- EXOC4 (exocyst complex component 4)
- MTMR2 (myotubularin related protein 2)
- CUL3 (cullin 3)
- ITGB3BP (integrin subunit beta 3 binding protein)
- HNRNPA3 (heterogeneous nuclear ribonucleoprotein A3)
- FAT1 (FAT atypical cadherin 1)
- EGLN3 (egl-9 family hypoxia inducible factor 3)
- ITGAV (integrin subunit alpha V)
- FAM107B (family with sequence similarity 107 member B)
- NRDC (nardilysin convertase)
- PLK2 (polo like kinase 2)
- STX12 (syntaxin 12)
- SEPTIN9 (septin 9)
- PARP14 (poly(ADP-ribose) polymerase family member 14)
- RAD51B (RAD51 paralog B)
- DNAH11 (dynein axonemal heavy chain 11)
- DYRK1A (dual specificity tyrosine phosphorylation regulated kinase 1A)
- EIF4G1 (eukaryotic translation initiation factor 4 gamma 1)
- APOLD1 (apolipoprotein L domain containing 1)
- RFX3 (regulatory factor X3)
- GLRX (glutaredoxin)
- MKI67 (marker of proliferation Ki-67)
- CD59 (CD59 molecule (CD59 blood group))
- HIVEP2 (HIVEP zinc finger 2)
- BET1 (Bet1 golgi vesicular membrane trafficking protein)
- SAMD9 (sterile alpha motif domain containing 9)
- UBE2D3 (ubiquitin conjugating enzyme E2 D3)
- PSME4 (proteasome activator subunit 4)
- TRIO (trio Rho guanine nucleotide exchange factor)
- ROBO1 (roundabout guidance receptor 1)
- CD44 (CD44 molecule (IN blood group))
- SDK1 (sidekick cell adhesion molecule 1)

Decreased expression (100):
- GAPDH (glyceraldehyde-3-phosphate dehydrogenase)
- MT2A (metallothionein 2A)
- COL1A2 (collagen type I alpha 2 chain)
- TMSB10 (thymosin beta 10)
- HLA-B (major histocompatibility complex, class I, B)
- SPARC (secreted protein acidic and cysteine rich)
- HSP90B1 (heat shock protein 90 beta family member 1)
- COL1A1 (collagen type I alpha 1 chain)
- HSPA5 (heat shock protein family A (Hsp70) member 5)
- COL6A3 (collagen type VI alpha 3 chain)
- PTMA (prothymosin alpha)
- CALU (calumenin)
- FTL (ferritin light chain)
- ZC3HAV1 (zinc finger CCCH-type containing, antiviral 1)
- B2M (beta-2-microglobulin)
- CXCL8 (C-X-C motif chemokine ligand 8)
- HLA-C (major histocompatibility complex, class I, C)
- PDIA3 (protein disulfide isomerase family A member 3)
- NAMPT (nicotinamide phosphoribosyltransferase)
- TPM4 (tropomyosin 4)
- RPS6 (ribosomal protein S6)
- TPT1 (tumor protein, translationally-controlled 1)
- COL3A1 (collagen type III alpha 1 chain)
- LOX (lysyl oxidase)
- P4HA2 (prolyl 4-hydroxylase subunit alpha 2)
- UBC (ubiquitin C)
- JMJD1C (jumonji domain containing 1C)
- HYCC1 (hyccin PI4KA lipid kinase complex subunit 1)
- PABPC1 (poly(A) binding protein cytoplasmic 1)
- RAB1A (RAB1A, member RAS oncogene family)
- RPS24 (ribosomal protein S24)
- COL5A2 (collagen type V alpha 2 chain)
- TIMP3 (TIMP metallopeptidase inhibitor 3)
- GOLGA4 (golgin A4)
- CAVIN1 (caveolae associated protein 1)
- S100A9 (S100 calcium binding protein A9)
- ESYT2 (extended synaptotagmin 2)
- ANKIB1 (ankyrin repeat and IBR domain containing 1)
- STC1 (stanniocalcin 1)
- S100A6 (S100 calcium binding protein A6)
- H3-3B (H3.3 histone B)
- LGALS1 (galectin 1)
- CALD1 (caldesmon 1)
- IL6 (interleukin 6)
- HLA-A (major histocompatibility complex, class I, A)
- AHNAK (AHNAK nucleoprotein)
- CFDP1 (chromatin remodeling protein CFDP1)
- RPS11 (ribosomal protein S11)
- AUTS2 (activator of transcription and developmental regulator AUTS2)
- RPL26 (ribosomal protein L26)
- CD99 (CD99 molecule (Xg blood group))
- CANX (calnexin)
- ITGA5 (integrin subunit alpha 5)
- RACK1 (receptor for activated C kinase 1)
- IGFBP7 (insulin like growth factor binding protein 7)
- RPL35A (ribosomal protein L35a)
- RPL34 (ribosomal protein L34)
- MKLN1 (muskelin 1)
- SRP54 (signal recognition particle 54)
- TM4SF1 (transmembrane 4 L six family member 1)
- RTN4 (reticulon 4)
- TMEM165 (transmembrane protein 165)
- ACTG1 (actin gamma 1)
- ARID4B (AT-rich interaction domain 4B)
- FNDC3A (fibronectin type III domain containing 3A)
- MAP1B (microtubule associated protein 1B)
- FN1 (fibronectin 1)
- CYP1B1 (cytochrome P450 family 1 subfamily B member 1)
- CDK6 (cyclin dependent kinase 6)
- RPS8 (ribosomal protein S8)
- ARRDC3 (arrestin domain containing 3)
- AP3B1 (adaptor related protein complex 3 subunit beta 1)
- CAPZA1 (capping actin protein of muscle Z-line subunit alpha 1)
- ITGB1 (integrin subunit beta 1)
- NFAT5 (nuclear factor of activated T cells 5)
- GARS1 (glycyl-tRNA synthetase 1)
- EIF1 (eukaryotic translation initiation factor 1)
- NOP58 (NOP58 ribonucleoprotein)
- ITFG1 (integrin alpha FG-GAP repeat containing 1)
- TM9SF3 (transmembrane 9 superfamily member 3)
- THOC2 (THO complex subunit 2)
- ANKRD11 (ankyrin repeat domain 11)
- P4HB (prolyl 4-hydroxylase subunit beta)
- TNPO1 (transportin 1)
- EDIL3 (EGF like and discoidin domains 3)
- NUCKS1 (nuclear casein kinase and cyclin dependent kinase substrate 1)
- BRAF (B-Raf proto-oncogene, serine/threonine kinase)
- PRRC2C (proline rich coiled-coil 2C)
- GANAB (glucosidase II alpha subunit)
- BASP1 (brain abundant membrane attached signal protein 1)
- TMSB4X (thymosin beta 4 X-linked)
- GNAS (GNAS complex locus)
- GCC2 (GRIP and coiled-coil domain containing 2)
- COL6A1 (collagen type VI alpha 1 chain)
- TTC3 (tetratricopeptide repeat domain 3)
- PDIA6 (protein disulfide isomerase family A member 6)
- IQGAP1 (IQ motif containing GTPase activating protein 1)
- DDIT4 (DNA damage inducible transcript 4)
- VIM (vimentin)
- PLAUR (plasminogen activator, urokinase receptor)
